BRD-A02481876_Importazole_SNGM_6.0_h_60.0_um
Homo sapiens, Harmonizome dataset LINCS L1000 CMAP Signatures of Differentially Expressed Genes for Small Molecules

Set type: small molecule perturbation
Association: gene-small molecule associations by differential expression of gene following small molecule perturbation
Measurement: gene expression by L1000 assay

Increased expression (59):
- STC2 (stanniocalcin 2)
- DPT (dermatopontin)
- LAMP2 (lysosome associated membrane protein 2)
- RAMP1 (receptor activity modifying protein 1)
- CSTA (cystatin A)
- GADD45A (growth arrest and DNA damage inducible alpha)
- CSF2RB (colony stimulating factor 2 receptor subunit beta)
- GADD45B (growth arrest and DNA damage inducible beta)
- CEBPA (CCAAT enhancer binding protein alpha)
- DHRS2 (dehydrogenase/reductase 2)
- CPE (carboxypeptidase E)
- KLF4 (KLF transcription factor 4)
- PDLIM3 (PDZ and LIM domain 3)
- KDM5D (lysine demethylase 5D)
- APOD (apolipoprotein D)
- 1060P11.3
- HLA-DQB1 (major histocompatibility complex, class II, DQ beta 1)
- PPIE (peptidylprolyl isomerase E)
- TMEM134 (transmembrane protein 134)
- ABAT (4-aminobutyrate aminotransferase)
- CD48 (CD48 molecule)
- FXYD3 (FXYD domain containing ion transport regulator 3)
- NEU1 (neuraminidase 1)
- TPSAB1 (tryptase alpha/beta 1)
- CHAC1 (ChaC glutathione specific gamma-glutamylcyclotransferase 1)
- HS3ST1 (heparan sulfate-glucosamine 3-sulfotransferase 1)
- DPM3 (dolichyl-phosphate mannosyltransferase subunit 3, regulatory)
- ATF5 (activating transcription factor 5)
- SLC75A1 (solute carrier family 75 member 1)
- SNAI2 (snail family transcriptional repressor 2)
- TPSB2 (tryptase beta 2)
- ITM2A (integral membrane protein 2A)
- PMAIP1 (phorbol-12-myristate-13-acetate-induced protein 1)
- HBB (hemoglobin subunit beta)
- H1-10 (H1.10 linker histone)
- ALOX5 (arachidonate 5-lipoxygenase)
- S100A8 (S100 calcium binding protein A8)
- KCTD5 (potassium channel tetramerization domain containing 5)
- CRISP3 (cysteine rich secretory protein 3)
- THY1 (Thy-1 cell surface antigen)
- AZGP1 (alpha-2-glycoprotein 1, zinc-binding)
- UBL5 (ubiquitin like 5)
- ADH1B (alcohol dehydrogenase 1B (class I), beta polypeptide)
- GSTM3 (glutathione S-transferase mu 3)
- CELF2 (CUGBP Elav-like family member 2)
- CYB5R1 (cytochrome b5 reductase 1)
- CFD (complement factor D)
- GATM (glycine amidinotransferase)
- BEX3 (brain expressed X-linked 3)
- ATF3 (activating transcription factor 3)
- FCGR3B (Fc gamma receptor IIIb)
- SRPX (sushi repeat containing protein X-linked)
- HLA-DQA1 (major histocompatibility complex, class II, DQ alpha 1)
- COL15A1 (collagen type XV alpha 1 chain)
- P4HTM (prolyl 4-hydroxylase, transmembrane)
- CCL8 (C-C motif chemokine ligand 8)
- S100P (S100 calcium binding protein P)
- MACROH2A1 (macroH2A.1 histone)
- SESN1 (sestrin 1)

Decreased expression (86):
- ADD3 (adducin 3)
- AMD1 (adenosylmethionine decarboxylase 1)
- AP2B1 (adaptor related protein complex 2 subunit beta 1)
- ASCC3 (activating signal cointegrator 1 complex subunit 3)
- ATP1B1 (ATPase Na+/K+ transporting subunit beta 1)
- BPTF (bromodomain PHD finger transcription factor)
- CA12 (carbonic anhydrase 12)
- CA2 (carbonic anhydrase 2)
- CARMIL1 (capping protein regulator and myosin 1 linker 1)
- CCNG1 (cyclin G1)
- CDK1 (cyclin dependent kinase 1)
- CDK6 (cyclin dependent kinase 6)
- COX11 (cytochrome c oxidase copper chaperone COX11)
- CXCR4 (C-X-C motif chemokine receptor 4)
- DLGAP5 (DLG associated protein 5)
- DNAJB1 (DnaJ heat shock protein family (Hsp40) member B1)
- DNAJC15 (DnaJ heat shock protein family (Hsp40) member C15)
- DNTT (DNA nucleotidylexotransferase)
- DPYSL2 (dihydropyrimidinase like 2)
- EIF2S3 (eukaryotic translation initiation factor 2 subunit gamma)
- EIF5A (eukaryotic translation initiation factor 5A)
- EIF5B (eukaryotic translation initiation factor 5B)
- EREG (epiregulin)
- FASTKD1 (FASTK mitochondrial RNA regulator 1)
- FOXJ3 (forkhead box J3)
- GJA1 (gap junction protein alpha 1)
- GLIPR1 (GLI pathogenesis related 1)
- GRB10 (growth factor receptor bound protein 10)
- GRB14 (growth factor receptor bound protein 14)
- HMGA2 (high mobility group AT-hook 2)
- HOXA10 (homeobox A10)
- HOXA5 (homeobox A5)
- HSPD1 (heat shock protein family D (Hsp60) member 1)
- IMPA2 (inositol monophosphatase 2)
- IPO5 (importin 5)
- ITGA6 (integrin subunit alpha 6)
- JAG1 (jagged canonical Notch ligand 1)
- JMJD6 (jumonji domain containing 6, arginine demethylase and lysine hydroxylase)
- KHDRBS3 (KH RNA binding domain containing, signal transduction associated 3)
- KPNA2 (karyopherin subunit alpha 2)
- LAMB1 (laminin subunit beta 1)
- LEFTY1 (left-right determination factor 1)
- LIMS1 (LIM zinc finger domain containing 1)
- MALT1 (MALT1 paracaspase)
- MAP2K6 (mitogen-activated protein kinase kinase 6)
- MET (MET proto-oncogene, receptor tyrosine kinase)
- MLEC (malectin)
- MMP1 (matrix metallopeptidase 1)
- MMP10 (matrix metallopeptidase 10)
- MRPL42 (mitochondrial ribosomal protein L42)
- MS4A1 (membrane spanning 4-domains A1)
- MYH10 (myosin heavy chain 10)
- NARS2 (asparaginyl-tRNA synthetase 2, mitochondrial)
- NETO2 (neuropilin and tolloid like 2)
- NREP (neuronal regeneration related protein)
- PLK1 (polo like kinase 1)
- POLG2 (DNA polymerase gamma 2, accessory subunit)
- PPA1 (inorganic pyrophosphatase 1)
- PSMG1 (proteasome assembly chaperone 1)
- PTX3 (pentraxin 3)
- QRSL1 (glutaminyl-tRNA amidotransferase subunit QRSL1)
- RAB13 (RAB13, member RAS oncogene family)
- RGS13 (regulator of G protein signaling 13)
- SELENOP (selenoprotein P)
- SERPINB9 (serpin family B member 9)
- SERPINE2 (serpin family E member 2)
- SFPQ (splicing factor proline and glutamine rich)
- SLC16A3 (solute carrier family 16 member 3)
- SLC3A1 (solute carrier family 3 member 1)
- SOD2 (superoxide dismutase 2)
- SOX4 (SRY-box transcription factor 4)
- SPARC (secreted protein acidic and cysteine rich)
- SPON1 (spondin 1)
- ST6GAL1 (ST6 beta-galactoside alpha-2,6-sialyltransferase 1)
- STAT1 (signal transducer and activator of transcription 1)
- SYNCRIP (synaptotagmin binding cytoplasmic RNA interacting protein)
- THBS1 (thrombospondin 1)
- TKT (transketolase)
- TOP2A (DNA topoisomerase II alpha)
- TRIM22 (tripartite motif containing 22)
- UCHL1 (ubiquitin C-terminal hydrolase L1)
- UGT2B17 (UDP glucuronosyltransferase family 2 member B17)
- VCAN (versican)
- VRK2 (VRK serine/threonine kinase 2)
- WWTR1 (WW domain containing transcription regulator 1)
- ZMIZ1 (zinc finger MIZ-type containing 1)
